# Genomic-Scale Ebv Lytic Cycle GSE57732 1

Organism: Homo sapiens
Source: Enrichr library RNAseq Automatic GEO Signatures Human
Set type: genes differentially expressed between conditions of a GEO RNA-seq study

Up-regulated or higher (250):
ABCA13 ABCC4 AC130360.7 AC130360.8 ADAMTS12 ADAMTS3 ADNP2 AHNAK AL109923.1 ALDH1A2 ALPP AMIGO1 ANKRD26P1 ANO1 ANO4 ARFGEF3 ARHGAP20 ARHGAP21 ARHGAP23 ASB5 ATCAY ATF3 ATP11A ATP6V0A4 ATP8B4
ATP9A BCAS1 BFSP1 BMP2 BMP5 BMPR1B BNC1 BPIFA2 BRINP3 C1orf226 C2orf72 CADPS2 CAMSAP2 CCR3 CD164L2 CDC42BPB CEACAM6 CFAP43 CFTR CILP CLCA2 CLCN4 CNTN3 CNTNAP3B COL2A1
COL3A1 COL5A2 COL6A5 CPE CTBP2 CTNNA1 CTSW CTTNBP2 CYP19A1 CYP1B1 DGKK DHCR24 DLL1 DMXL2 DNAH8 DOCK1 DOCK5 DPYSL3 DSG4 DST EDNRB EGF ENC1 ENTREP2 EPHA7
ERBB4 F13A1 F5 FAM169BP FAM90A12 FAM90A24 FAT4 FBN1 FBN2 FHDC1 FMN1 FOSB FOSL2 FOXD4L6 FREM2 FZD1 FZD10 GATA3 GBP2 GCG GDF2 GFPT2 GP9 GPAT3 GUCY1A2
HAL HECTD2 HYDIN IL18RAP IL1RAP IL5RA IL6R INSL5 IRF4 IRX4 ISLR2 ITGA1 ITK ITM2C KCNH3 KCNH5 KCNK1 KDM5B KDR KIFC3 KIRREL3 LAMA3 LGR4 LHX1 LIFR
LIPH LPIN2 LRIG3 LRRK2 LYPD6B MAGI1 MAP2 MATCAP2 MBD3L3 MCF2L MEGF10 MERTK METTL21C MICAL2 MOBP MPDZ MUSK MYBPH MYH4 MYO6 NAV2 NCAM2 NEBL NFASC NID1
NR2F1 NR4A3 NRG1 NRIP1 NRP2 NT5E OR2W6P OR5AU1 PAPPA2 PCDH19 PCDH8 PCDHA2 PDE10A PDYN PDZRN3 PEG10 PGR PI15 PIWIL2 PIWIL4 PLAT PLCB4 PLK2 PLPPR4 POGLUT2
POM121L2 PPFIA2 PPM1H PRR23D1 PRXL2A PTGER3 PTGFR PTGS2 PTPRK REXO1L1P RGPD1 RGPD6 RIMBP2 RNF144A RNF182 RP11-1236K1.8 RP11-351I21.6 RP11-351I21.7 SAGE4P SCEL SCIMP SCN9A SDC4 SEMA5B SEMG1
SEPTIN5 SERPINB2 SERPINB6 SERPINB7 SERPINB8 SFRP1 SGK1 SHTN1 SI SLC26A7 SLC4A4 SLC5A4 SLC6A4 SLC9A2 SLC9A3P3 SLITRK3 SPRED1 SRC STMN2 STOX2 SYNM SYT4 TANC2 TBX5 TCHH
TFCP2L1 TMCC3 TMEM26 TNFRSF10D TNIK TTC39B ULK2 USH2A USP17L11 USP17L2 USP17L22 USP17L24 USP17L25 USP17L26 USP17L6P VANGL1 VN2R1P ZBTB38 ZIC3 ZNF165 ZNF541 ZNF704 ZNF705G ZNF844 ZSCAN12P1

Down-regulated or lower (250):
ABCA7, AC009022.1, AC009120.3, AC018738.2, AC090945.1, ACAP3, ACAT2, ADAM1A, ADAMTS7P4, ADCY5, AGPAT4, AHRR, AIFM2, AK1, ALDH1A1, ALKBH2, ANKRD13B, ANKRD13D, ANKRD36BP2, ANKRD65, ANTXRLP1, ANXA6, AP000347.4, AP003419.11, APOLD1,
ARHGAP9, ARHGEF18, ARMCX3, ARVCF, ASAP3, ATP8A2, BCAS4, BCAT2, BEST3, BLCAP, BTG2, BTN3A1, BTN3A2, BTN3A3, C3orf52, CA11, CALR, CAMK2N1, CBX7, CCDC78, CCM2, CD22, CD27, CD38, CD3E,
CD48, CD52, CDC25B, CDK18, CDK2AP2, CEP170B, CHLSN, CNR1, COL18A1, COL9A3, COQ10A, CPNE5, CPTP, CRELD2, CROCC, CTD-2207O23.3, CTD-3074O7.11, CTD-3088G3.8, CYP4F2, DBI, DEPP1, DNAH1, DNAJB11, EBI3, EGFL7,
EGFR, EHBP1L1, EML2, EMP3, ENO3, EPHB4, EVI2B, FADS2, FAM156B, FAM9B, FCMR, FKBP2, FLI1, FOXO6, GCSAM, GDF11, GFY, GIMAP4, GLI1, GMPPA, GNG7, GPSM1, GPSM3, GRAP, GRINA,
GSDMB, HDAC7, HES7, HEXD, HLA-DOA, HNRNPA1P70, HOOK2, HRK, HVCN1, ID3, IGHV3-72, IGHV5-51, IGHV5-78, IGKV1D-39, IGKV3-20, IGLC1, IGLC4, IGLC6, IGLJ1, IGLV1-40, IL16, IL21R, IL7R, KCNN4, KCTD17,
KRI1, LA16C-306E5.2, LAPTM5, LCN12, LDHD, LEFTY2, LHFPL6, LINC03040, LITAF, LPAR5, LRCH4, LRG1, LSS, LTB, MAMDC4, MANF, MEIS1, MFAP4, MOCOS, MSTO1, MVD, MYC, MYDGF, MYO9B, MYRF,
MZB1, NBEAL2, NCF4, NFATC4, NIBAN3, NINJ1, NLRP1, NOXA1, NPAS1, NRL, NUMA1, NYNRIN, OLA1P2, OR13A1, OR7E47P, ORAI2, ORMDL3, PBXIP1, PCGF2, PCSK9, PCYT2, PDCD4, PDLIM3, PGGHG, PI16,
PLD4, PLPPR2, PPIB, PPM1M, PRICKLE4, PRR29, PRXL2B, PXDNL, RAG2, RASGRF1, RASGRP2, RCSD1, REXO2, RHBDF2, RNF144B, RP11-640N20.6, RP11-983G14.3, RP13-104F24.1, RRBP1, SCART1, SDF2L1, SDR39U1, SEC61A1, SEC61B, SEMA4A,
SH2D3C, SLAMF6, SLC23A1, SLC25A27, SLC2A11, SLC39A7, SLC49A3, SLC6A16, SNX22, SOCS1, SPI1, SPIRE2, SPN, SPPL2B, SPRR2E, SSPOP, ST6GALNAC4, ST6GALNAC6, STARD5, SUSD3, SYVN1, TAS1R3, TBC1D10C, TBKBP1, TCF7,
TFEB, THBS3, THRSP, TIE1, TM7SF2, TMCC2, TMEM129, TMEM243, TMEM38A, TNFRSF13C, TNFSF8, TNK2, TPCN1, TSC22D4, TUBB2B, UCP2, USP32P1, VIPR2, VPREB1, WNK2, YJEFN3, ZACN, ZMIZ2, ZNF37BP, ZNF692

Study: GSE57732
